Organism: Homo sapiens
Source: Harmonizome dataset LINCS L1000 CMAP Chemical Perturbation Consensus Signatures
Set type: small molecule perturbation
Association: gene-small molecule associations by differential expression of gene following small molecule perturbation
Measurement: gene expression by L1000 assay

Increased expression (222):
BPHL, RPL30, RPL9, ITM2A, IL4R, PRKCB, MFAP4, FBLN2, GCA, LSAMP, RNF13, FH, CMA1, NSG1, SLC28A3, SEM1, MANF, RPS13, P2RX1, ACTR10, RASGRP2, ABI3BP, CR1, SNAP29, HOXC5,
DPT, CBFA2T3, HADHA, TREML2, GAD2, FFAR3, RPS27, TNFAIP6, MUC2, HAPLN2, BMP5, ZNF778, EMILIN1, MAP9, NALF1, PDPN, PTPRCAP, TCAP, LALBA, RPS29, MT1M, KIT, TTTY15, RPS7, MORN1,
NLGN4Y, PKD1L1-AS1, ATP1A2, VPS35, MYL2, PDCD10, ZC2HC1A, ZNF701, IL21R, SLC18A2, ERP44, UNC13A, MPHOSPH8, BEND5, CYP46A1, MFSD11, OLFML1, GPX7, PPIC, S1PR4, CAB39, ZNF350, RPS15, FAM162A, NBR2,
PLA2G2A, PKIA, CSF3, HAND2, TPM3, FGF13, ZNF430, NAP1L3, NPTXR, PLCXD1, RPLP0, GNS, INSL5, RIMS3, LDAH, RPL28, RAB4B, ADAMTSL4, LDB3, SEMA7A, CORO2A, NDUFV2, CD28, ST20, MON1B,
UTY, VGLL1, FKBP14, ABCA8, ATP6V1E1, GRAP2, SELENOW, MS4A2, DDOST, NUDT9, RPS14, ICAM4, ARL3, RAB33A, ICAM5, EVX1, CD200, SOX3, CRABP1, MRPL52, ZNF165, LGI2, RAB21, GCK, XIAP,
TIAM2, IFNW1, SH3GL3, NAALADL1, KDM6B, YIPF6, SPTLC1, PLCH2, APOBEC3F, ZNF271P, MSC, NT5M, NR1H2, TRO, CASS4, ADGRG2, KRT83, GUCA1A, CA7, SLC9A3, IL16, RLN1, CDO1, RBMX2, CNIH4,
ST18, RYR2, LIMK2, UFD1, PKLR, CA3, PDE1B, RPS21, SSR4, ZNF224, KHDRBS2, GYPE, MRAP, NTRK1, CRYZ, CCR4, LYRM9, CHRNA2, SMARCD2, ADRB3, CIDEC, CETN2, KCNA1, HUS1, TRMT9B,
ZNF362, NAALAD2, PPID, TLX2, XPNPEP2, TM2D3, COCH, CPA3, SNN, CCT2, AOC3, TXNIP, GJC2, DSG2, PARD6A, TSPAN31, IFT74, EIF1B, RLN2, SUCLA2, DNAJC8, ULK1, MYL3, PPP1R16B, MFAP3,
GRM3, CCNH, TRPM4, RNF122, RBX1, MRPS10, CORO1A, NIPSNAP3B, OSBPL8, PGR, MATN2, SLC35A1, ZFHX2, NUDT11, NAB2, SDHD, CCDC69, PSTPIP1, PLSCR1, ADRA2C, RPL39, GET3

Decreased expression (227):
ARIH2, SLC16A6, PTPRK, DUSP4, MSN, IL13RA1, ARHGEF12, SOX9, PPM1F, SH2D4A, MET, RPL13P5, RAI14, PTPN18, ANXA2, NAP1L4, F12, DDX18, PPFIBP2, MCM3AP, MAN2B1, UBA5, RABEP1, RANBP2, ANKLE2,
FAT1, HLA-DRB6, TRIP6, CDCP1, PSME3, ELMO3, CBFB, TBCD, GGA2, TRAPPC12, REPIN1, MARCKS, ELK3, CRIM1, C2CD3, SIRT7, RNPEP, CLEC16A, NEDD4L, TADA3, SOCS6, CLASP1, NEIL1, CAPG, SPRED2,
ZNF395, EPHB4, NAV2, FAM168A, GSPT1, TMEM51, ITGB1, SLCO1B3, GPX1, SNRNP200, FARP1, DDAH1, RIC8A, PTPN4, MYBL1, TELO2, CTBP2, PPP2R3A, SART1, SAC3D1, NME1, USP12P1, TSN, JAG2, FOXM1,
VIM, POLRMT, MSL2, DDX41, SMARCA4, ABCC8, EEA1, PUM2, SPATA20, LRRC14, DOCK9, ARSJ, ASB13, DENND2B, PPP3CC, H2BC5, NPLOC4, GALNT7, ENG, SFMBT1, PARVA, LONP1, FUBP3, SRRT, ENTR1,
FGFR2, RAB11FIP5, MEN1, CAMSAP1, COPS7B, ZBTB40, LHFPL6, TPP1, AMOTL2, SF3B2, HTRA1, RSAD1, SMUG1, SCTR, RAP2C, ZC3H7A, RNF10, CACNA2D2, ATM, SLC16A2, DESI1, CLUH, PRRC2B, KANK1, NEK4,
ZBED4, DUS1L, PMPCA, DRAP1, MAP3K11, SH3BP4, IL17RB, GRIA2, ANXA2P2, ABLIM3, RUFY1, HNRNPH1, EPHA2, ZNF408, BUB3, SPTBN5, TAF10, ZNF580, KIF2C, PTBP1, CRTC3, BGN, TNKS, FAM193B, EI24,
RAB1B, GADD45B, WEE1, MMACHC, CEP112, YAP1, TOP2B, STC2, NPTX1, STARD7, BMPR1B, ARHGAP29, CD151, XPO6, INTS9, NONO, ARAP1, AKR1B1, ANKMY1, RPH3AL, UBE2Z, TNFRSF10B, SQSTM1, IPO13, CIAO3,
LRRC8D, RASSF8, GNG12, RRM1, DPH2, ARSL, TAF15, MOGS, PLS3, USP34, REEP4, EIF3F, PCSK7, PFKM, HGS, DAP, RAB27A, CNPPD1, PLK2, WIZ, ANAPC1, ABCB7, RNH1, RBCK1, CIT,
CHST10, HLA-DQA1, LMNB2, ZNF710, LOXL2, NUP98, COL4A1, TRIM3, MKRN2, XYLT1, RRN3, GMEB2, DAZAP1, NOC2L, TECTA, ZNF302, ZSCAN32, RMND5B, DDX3X, ILF3, PPP1R13L, IMMT, VPS35L, PPM1G, TERF2,
TLR3, TRAF3

Set: BRD-K93248080
